BD-07-IW65_1uM
Homo sapiens, Harmonizome dataset NIBR DRUG-seq U2OS MoA Box Gene Expression Profiles

Dose=1uM (Novartis)

Set type: drug perturbation
Association: gene-drug perturbation associations by differential expression of gene following drug perturbation
Measurement: gene expression by RNA-seq

Increased expression (10):
- GAPDH (glyceraldehyde-3-phosphate dehydrogenase)
- VPS4A (vacuolar protein sorting 4 homolog A)
- DAD1 (defender against cell death 1)
- RPS16 (ribosomal protein S16)
- TRAP1 (TNF receptor associated protein 1)
- MYL6 (myosin light chain 6)
- ID3 (inhibitor of DNA binding 3)
- PPIH (peptidylprolyl isomerase H)
- RRP9 (ribosomal RNA processing 9, U3 small nucleolar RNA binding protein)
- MYL2 (myosin light chain 2)

Decreased expression (3):
- PDLIM1 (PDZ and LIM domain 1)
- AURKC (aurora kinase C)
- GGH (gamma-glutamyl hydrolase)
